Transcription Factors Encoding Genes Enriched In Astrocytes PMID25186741
Homo sapiens, Enrichr library HDSigDB Human 2021

Study: PMID:25186741
Set type: gene signatures collected for Huntington's disease research
Resource: https://www.hdinhd.org/

Genes (10):
- DBX2 (developing brain homeobox 2)
- GLI1 (GLI family zinc finger 1)
- GLI2 (GLI family zinc finger 2)
- GLI3 (GLI family zinc finger 3)
- GRHL1 (grainyhead like transcription factor 1)
- HES5 (hes family bHLH transcription factor 5)
- OTX1 (orthodenticle homeobox 1)
- PAX6 (paired box 6)
- RFX4 (regulatory factor X4)
- SOX9 (SRY-box transcription factor 9)
